Organism: Homo sapiens
Source: Harmonizome dataset NIBR DRUG-seq U2OS MoA Box Gene Expression Profiles
Set type: drug perturbation
Association: gene-drug perturbation associations by differential expression of gene following drug perturbation
Measurement: gene expression by RNA-seq

Increased expression (18):
RPLP2 DNAH10 FKBP1A SNRPD2 FAU C2orf66 LGALS1 RPS9 RPS16 NDUFA11 RPS14 BEST4 C19orf33 RPL37A SLC22A1 COX8A BUD31 POLR2I

Decreased expression (2):
NDN CLIP3

Gene set: BE-50-RK99_0.01uM
Dose=0.01uM, N-(4-tert-butylphenyl)-4-(isoquinolin-7-yl)isoquinolin-1-amine (Novartis, 11711142)
Link: https://pubchem.ncbi.nlm.nih.gov/compound/11711142
